# DLL3

Organism: Homo sapiens
Source: Harmonizome dataset CM4AI KOLF21J CRISPRi Gene Perturbation Atlas
Set type: gene perturbation
Association: gene-gene perturbation associations by differential expression of gene A following perturbation of gene B
Measurement: gene expression by RNA-seq

delta-like 3 (Drosophila). This gene encodes a member of the delta protein ligand family. This family functions as Notch ligands that are characterized by a DSL domain, EGF repeats, and a transmembrane domain. Mutations in this gene cause autosomal recessive spondylocostal dysostosis 1. Two transcript variants encoding distinct isoforms have been identified for this gene. [provided by RefSeq, Jul 2008] (NCBI Entrez Gene Database, 10683)

Increased expression (234):
ERAS, PKP1, HGD, CAPNS2, SSTR1, RASSF10, AZGP1, DUSP15, TMEM100, MUC5B, NDST4, GLUD2, CD160, MEP1A, PLVAP, XPNPEP2, HRH1, GPR55, KNG1, SERPINA11, MC4R, PRELP, KCNJ1, MUSK, F7,
SLC39A12, LGALS4, HLA-DPA1, EPHB3, FGF9, FAM161B, PROM2, FAM81B, PITX1, CORO6, TAS2R13, SLC37A2, C3orf22, GNAT3, LCN15, KHDC3L, ZNF324B, CPB1, TTLL2, TREML2, OXT, TMEM52B, TMEM278, RHCG, SRGN,
TMPRSS4, OR2I1, MYEOV, ABO, C15orf62, PARVG, LTB, BNC1, MCHR1, LOC112694756, LY6S, CSP2, SEPTIN12, DNAAF6, MPIG6B, SPATA46, MAB21L4, CLXN, SMIM38, OR13H1, WNT9B, SHC4, THPO, AMBP, IFIT2,
DMP1, PTPRQ, CCIN, FOXD1, OR2A7, DDX43, CD44, SCN10A, PSAPL1, TIMD4, ARHGAP15, PGA5, CELA2A, OVOL1, EXOC3L1, CREB3L3, GDF10, TMEM236, HHEX, RAD21L1, GOLGA6B, WFDC8, NIPAL4, SPATA3, NPBWR1,
ALDH3B1, COX6A2, TBXA2R, IL21R, TAS2R50, LRRIQ3, OXGR1, KCNA7, CEBPA, POF1B, SERPINB12, CPSF4L, NOX3, CDHR2, ENTPD8, C22orf42, IGSF10, LDLRAD2, RIPPLY2, DEFB135, TPPP2, GFRAL, IDI2, MOG, CTXN2,
HLA-DOB, TEX11, BAHCC1, BCO1, TEKT5, CHI3L1, NAT8, CER1, FBXO47, FOXF1, ALDH3A1, APOH, ANKRD30A, CFP, PHOX2A, USP17L2, CNR2, GOLGA8M, NPAS4, CX3CL1, SPINT4, FCER1A, ZNF648, RGPD5, SYTL5,
CARNS1, NUTM2A, CPO, HSPB7, IER5L, TMIGD2, DBX2, RP1, LAMP5, TAS2R46, C9orf50, FOXL2, HFE, CLDN18, RBM11, EIF4H, SIRT5, RBPJL, MAP6D1, PODNL1, NGF, PGBD4, OAF, C2CD2L, IRF2BP1,
ZNF19, MARK4, SLFN13, SNX24, UNC5D, TOP2A, PATL1, KIF2C, ANKRD54, NFIB, EFCAB11, VSIG1, MAP10, PCDHA1, SGIP1, FILIP1, SHFL, CALR3, CREG1, PPP1R12B, ABI3, ETV7, RPH3A, APOE, ODAD2,
MTNAP1, MMP11, EYA4, STXBP5, DGLUCY, TEX30, UBE4B, CBLIF, HNRNPH1, PLXNA2, CNOT6, RECQL4, GCNT1, PLCB1, RPL31, ZDBF2, NBEA, RNF7, TNFAIP3, ARHGAP10, PCDH15, SMG1, PFKFB2, DNAH14, POGZ,
PKNOX1, TXNRD3, SATB2, PGPEP1, PIK3CB, TMEM47, BTBD9, OTUD4, TBCEL

Decreased expression (146):
- TSHR (thyroid stimulating hormone receptor)
- LRRC36 (leucine rich repeat containing 36)
- WSCD2 (WSC domain sialate O sulfotransferase 2)
- NXPE1 (neurexophilin and PC-esterase domain family member 1)
- OVOL3 (ovo like zinc finger 3)
- CYP27B1 (cytochrome P450 family 27 subfamily B member 1)
- RUNX3 (RUNX family transcription factor 3)
- SEMA3G (semaphorin 3G)
- CLDN23 (claudin 23)
- MPPED1 (metallophosphoesterase domain containing 1)
- PCDHB14 (protocadherin beta 14)
- BOLL (boule RNA binding protein)
- CA4 (carbonic anhydrase 4)
- MTTP (microsomal triglyceride transfer protein)
- GALNT5 (polypeptide N-acetylgalactosaminyltransferase 5)
- LPA (lipoprotein(a))
- AADACL3 (arylacetamide deacetylase like 3)
- FRMPD1 (FERM and PDZ domain containing 1)
- APLN (apelin)
- DHDH (dihydrodiol dehydrogenase)
- ACTG2 (actin gamma 2, smooth muscle)
- GCOM1 (GCOM1, MYZAP-POLR2M combined locus)
- OPRM1 (opioid receptor mu 1)
- SLC2A4 (solute carrier family 2 member 4)
- DRC3 (dynein regulatory complex subunit 3)
- SPATS1 (spermatogenesis associated serine rich 1)
- FAM209B (family with sequence similarity 209 member B)
- H4C1 (H4 clustered histone 1)
- FLRT1 (fibronectin leucine rich transmembrane protein 1)
- EFCAB12 (EF-hand calcium binding domain 12)
- TENT5C (terminal nucleotidyltransferase 5C)
- GBA1 (glucosylceramidase beta 1)
- SMPD3 (sphingomyelin phosphodiesterase 3)
- FLACC1 (flagellum associated containing coiled-coil domains 1)
- SCN1B (sodium voltage-gated channel beta subunit 1)
- AHNAK2 (AHNAK nucleoprotein 2)
- CLEC4C (C-type lectin domain family 4 member C)
- CAPN9 (calpain 9)
- SIM1 (SIM bHLH transcription factor 1)
- GIP (gastric inhibitory polypeptide)
- OR2F1 (olfactory receptor family 2 subfamily F member 1)
- CNGB3 (cyclic nucleotide gated channel subunit beta 3)
- TEKT3 (tektin 3)
- ZNF284 (zinc finger protein 284)
- BEST4 (bestrophin 4)
- TMEM97 (transmembrane protein 97)
- GPRC5C (G protein-coupled receptor class C group 5 member C)
- RRS1 (regulator of ribosome synthesis 1)
- IL6R (interleukin 6 receptor)
- ALOX12 (arachidonate 12-lipoxygenase, 12S type)
- ZNF483 (zinc finger protein 483)
- APBB2 (amyloid beta precursor protein binding family B member 2)
- TMC1 (transmembrane channel like 1)
- CRLF2 (cytokine receptor like factor 2)
- TMX1 (thioredoxin related transmembrane protein 1)
- C5 (complement C5)
- SERPIND1 (serpin family D member 1)
- PRICKLE3 (prickle planar cell polarity protein 3)
- COL8A1 (collagen type VIII alpha 1 chain)
- CALB2 (calbindin 2)
- GNMT (glycine N-methyltransferase)
- OR52A1 (olfactory receptor family 52 subfamily A member 1)
- SEMA4A (semaphorin 4A)
- BMP4 (bone morphogenetic protein 4)
- PI4KA (phosphatidylinositol 4-kinase alpha)
- MEN1 (menin 1)
- GDAP2 (ganglioside induced differentiation associated protein 2)
- DYNC2I1 (dynein 2 intermediate chain 1)
- LASP1NB (LASP1 neighbor)
- DDB1 (damage specific DNA binding protein 1)
- LONP2 (lon peptidase 2, peroxisomal)
- ARL5A (ARF like GTPase 5A)
- TGDS (TDP-glucose 4,6-dehydratase)
- DCUN1D1 (defective in cullin neddylation 1 domain containing 1)
- ZNF546 (zinc finger protein 546)
- TMEM9B (TMEM9 domain family member B)
- HRAS (HRas proto-oncogene, GTPase)
- SAP25 (Sin3A associated protein 25)
- TMEM171 (transmembrane protein 171)
- AASDHPPT (aminoadipate-semialdehyde dehydrogenase-phosphopantetheinyl transferase)
- TRPV4 (transient receptor potential cation channel subfamily V member 4)
- PDE4A (phosphodiesterase 4A)
- SLC38A9 (solute carrier family 38 member 9)
- HDAC11 (histone deacetylase 11)
- CCDC86 (coiled-coil domain containing 86)
- SCAF1 (SR-related CTD associated factor 1)
- ZNF468 (zinc finger protein 468)
- TUBA8 (tubulin alpha 8)
- XKR9 (XK related 9)
- C22orf15 (chromosome 22 open reading frame 15)
- SNAP25 (synaptosome associated protein 25)
- KRTDAP (keratinocyte differentiation associated protein)
- NBPF10 (NBPF member 10)
- LHCGR (luteinizing hormone/choriogonadotropin receptor)
- EPSTI1 (epithelial stromal interaction 1)
- BTBD17 (BTB domain containing 17)
- MMP26 (matrix metallopeptidase 26)
- KCNE5 (potassium voltage-gated channel subfamily E regulatory subunit 5)
- STARD5 (StAR related lipid transfer domain containing 5)
- TIFA (TRAF interacting protein with forkhead associated domain)
- RAB24 (RAB24, member RAS oncogene family)
- RB1 (RB transcriptional corepressor 1)
- MSMO1 (methylsterol monooxygenase 1)
- ARAP2 (ArfGAP with RhoGAP domain, ankyrin repeat and PH domain 2)
- GNAZ (G protein subunit alpha z)
- MATN4 (matrilin 4)
- SLIT1 (slit guidance ligand 1)
- ZNF148 (zinc finger protein 148)
- ELP1 (elongator acetyltransferase complex subunit 1)
- ZPR1 (ZPR1 zinc finger)
- ZNF791 (zinc finger protein 791)
- LRRC23 (leucine rich repeat containing 23)
- MPV17L (MPV17 mitochondrial inner membrane protein like)
- FAM162A (family with sequence similarity 162 member A)
- NR2C1 (nuclear receptor subfamily 2 group C member 1)
- DUSP5 (dual specificity phosphatase 5)
- CHST14 (carbohydrate sulfotransferase 14)
- PMFBP1 (polyamine modulated factor 1 binding protein 1)
- EPM2AIP1 (EPM2A interacting protein 1)
- KMT5A (lysine methyltransferase 5A)
- CRIPTO (cripto, EGF-CFC family member)
- CHD9 (chromodomain helicase DNA binding protein 9)
- POLDIP3 (DNA polymerase delta interacting protein 3)
- SLC17A9 (solute carrier family 17 member 9)
- RHOBTB3 (Rho related BTB domain containing 3)
- PI4K2B (phosphatidylinositol 4-kinase type 2 beta)
- MYBL1 (MYB proto-oncogene like 1)
- ACADM (acyl-CoA dehydrogenase medium chain)
- CHCHD1 (coiled-coil-helix-coiled-coil-helix domain containing 1)
- TLCD5 (TLC domain containing 5)
- FERRY3 (FERRY endosomal RAB5 effector complex subunit 3)
- MIMS2 (mitochondrial inner membrane structural 2)
- CHMP2A (charged multivesicular body protein 2A)
- ZNF454 (zinc finger protein 454)
- UBR2 (ubiquitin protein ligase E3 component n-recognin 2)
- MRPS22 (mitochondrial ribosomal protein S22)
- P4HA1 (prolyl 4-hydroxylase subunit alpha 1)
- ASH1L (ASH1 like histone lysine methyltransferase)
- CDCA4 (cell division cycle associated 4)
- SEPTIN8 (septin 8)
- PLEKHA3 (pleckstrin homology domain containing A3)
- NODAL (nodal growth differentiation factor)
- EXOSC4 (exosome component 4)
- MCM2 (minichromosome maintenance complex component 2)
- PAQR9 (progestin and adipoQ receptor family member 9)
- PCSK2 (proprotein convertase subtilisin/kexin type 2)
